Organism: Homo sapiens
Source: Harmonizome dataset Tahoe Therapeutics Tahoe 100M Perturbation Atlas
Set type: drug perturbation
Association: gene-drug perturbation associations by differential expression of gene following drug perturbation
Measurement: gene expression by RNA-seq

Increased expression (100):
CD109, COPA, KMT2C, RNF145, RBPJ, UBR5, CDC73, NUP58, ZNF292, HIVEP2, PHF21A, MRTFA, HSP90AB1, ZNF654, GOLGA4, CUL3, SETD5, FMNL2, ESYT2, B2M, RYBP, NFAT5, EPS8, DSCAM, DYRK1A,
PPME1, ASPH, PRRC2C, VMP1, WASL, MKLN1, CABIN1, INSIG2, KTN1, RBM33, HELZ, NEDD4L, SPAG9, TPR, RBM39, RAB7A, KMT2E, TFG, TOP1, WDR43, MMAB, SNX13, AHR, SMURF1, PTK2,
ANKRD12, PTPN12, ANKRD17, XPO1, GBE1, TAF15, CNOT4, PTPRJ, UBA6, ELF2, PAFAH1B1, AKAP13, RABGEF1, YWHAG, CHD1L, TPD52, PI15, VCL, FBXO7, ZNF638, SSBP3, CHD1, OGA, BTAF1, WDR45B,
CTDSPL2, ZMYM2, DHX15, PPFIA4, SETBP1, CNOT2, MDM2, PPP1R15A, RAB8B, RHEB, MACF1, CCNL1, BCLAF1, KIRREL1, INPP4B, REV3L, ZFYVE16, EP300, XPO6, ITPR1, PPFIBP1, FOXJ3, CHIC2, GLS2, LUC7L2

Decreased expression (100):
FN1, GAPDH, SERPINE2, HSPA5, IFI16, VGF, TNNC1, VIM, LOC112694756, IMMP2L, MAGI2, GPC6, FRMD4A, HMCN1, TNFRSF19, IGFBP5, MACROD2, HIVEP3, TAGLN2, PDIA4, LEF1, ICAM1, HSP90B1, TMSB10, PDE10A,
NPC1, A2M, AHNAK, PDIA3, ZMYND8, NPAS2, ACTG1, RBMS3, LRMDA, IER3, MT2A, NDRG1, S100A6, SFTPA2, RPLP1, CAV1, PCDH7, MDGA2, OSMR, NAV3, EXOC4, CDK14, LDHA, DPYD, STAT1,
NHSL1, SNTB1, GNAS, CD74, TM4SF1, TPT1, FRMD5, RUNX1, LAMB1, NRCAM, HSP90AA1, HLA-B, DOCK4, PHLDA1, ENO1, FBXO32, FHIT, RPL35A, TIMP3, ARPC1B, LGALS1, VDAC1, BICD1, CD63, HMGA2,
IFITM3, CD44, ITGA3, AKAP12, ADAM19, NBEA, DCT, EHBP1, DCBLD2, MITF, COL1A2, CD59, IGF1R, SPTBN1, GSN, RRBP1, ZBTB20, NUCKS1, SLC5A3, SDC2, RPLP0, LSAMP, CPED1, ITGB3, INPP5F

Set: Indacaterol (maleate)_C32
Indacaterol (maleate) perturbation in C32 cell line (Tahoe Therapeutics)
